CPC007 PC3 24H-ncgc00188531-01-10.0
Homo sapiens, Enrichr library LINCS L1000 Chem Pert

Set type: genes differentially expressed after treatment with a drug or compound
Resource: https://clue.io/

Up-regulated or higher (115):
- TMEM97 (transmembrane protein 97)
- ARHGAP33 (Rho GTPase activating protein 33)
- JUN (Jun proto-oncogene, AP-1 transcription factor subunit)
- AASS (aminoadipate-semialdehyde synthase)
- HEMK1 (HemK methyltransferase 1, mitochondrial release factors N(5)-glutamine)
- ELF5 (E74 like ETS transcription factor 5)
- CD44 (CD44 molecule (IN blood group))
- HNF4G (hepatocyte nuclear factor 4 gamma)
- NABP1 (nucleic acid binding protein 1)
- ODR4 (odr-4 GPCR localization factor homolog)
- P4HA2 (prolyl 4-hydroxylase subunit alpha 2)
- ZC3H7B (zinc finger CCCH-type containing 7B)
- LAP3 (leucine aminopeptidase 3)
- PRCP (prolylcarboxypeptidase)
- ADAMTS7 (ADAM metallopeptidase with thrombospondin type 1 motif 7)
- CASQ1 (calsequestrin 1)
- DYSF (dysferlin)
- NRL (neural retina leucine zipper)
- ITGB3 (integrin subunit beta 3)
- OR10H2 (olfactory receptor family 10 subfamily H member 2)
- ITGBL1 (integrin subunit beta like 1)
- SMC1A (structural maintenance of chromosomes 1A)
- SYK (spleen associated tyrosine kinase)
- GAPDH (glyceraldehyde-3-phosphate dehydrogenase)
- ADH5 (alcohol dehydrogenase 5 (class III), chi polypeptide)
- FOXC2 (forkhead box C2)
- ARID5B (AT-rich interaction domain 5B)
- TAF1A (TATA-box binding protein associated factor, RNA polymerase I subunit A)
- FBXL12 (F-box and leucine rich repeat protein 12)
- RNGTT (RNA guanylyltransferase and 5'-phosphatase)
- BCL7C (BAF chromatin remodeling complex subunit BCL7C)
- EI24 (EI24 autophagy associated transmembrane protein)
- CACNG4 (calcium voltage-gated channel auxiliary subunit gamma 4)
- ATP1A1 (ATPase Na+/K+ transporting subunit alpha 1)
- GRK6 (G protein-coupled receptor kinase 6)
- ARL4D (ARF like GTPase 4D)
- HADHA (hydroxyacyl-CoA dehydrogenase trifunctional multienzyme complex subunit alpha)
- RAD50 (RAD50 double strand break repair protein)
- EMC7 (ER membrane protein complex subunit 7)
- SMNDC1 (survival motor neuron domain containing 1)
- GPR107 (G protein-coupled receptor 107)
- ADRA2B (adrenoceptor alpha 2B)
- DCAF11 (DDB1 and CUL4 associated factor 11)
- CAV2 (caveolin 2)
- NPM1 (nucleophosmin 1)
- VPS26C (VPS26 endosomal protein sorting factor C)
- PLCB3 (phospholipase C beta 3)
- UBQLN2 (ubiquilin 2)
- LMO4 (LIM domain only 4)
- ST3GAL6 (ST3 beta-galactoside alpha-2,3-sialyltransferase 6)
- RARB (retinoic acid receptor beta)
- CCL25 (C-C motif chemokine ligand 25)
- TDRD3 (tudor domain containing 3)
- BEX4 (brain expressed X-linked 4)
- TAF4 (TATA-box binding protein associated factor 4)
- ZBTB35 (zinc finger and BTB domain containing 35)
- GTF2E2 (general transcription factor IIE subunit 2)
- SUB1 (SUB1 regulator of transcription)
- UTP14A (UTP14A small subunit processome component)
- GPATCH1 (G-patch domain containing 1)
- PTPRF (protein tyrosine phosphatase receptor type F)
- PMPCA (peptidase, mitochondrial processing subunit alpha)
- CCDC59 (coiled-coil domain containing 59)
- CACNG5 (calcium voltage-gated channel auxiliary subunit gamma 5)
- NR2F6 (nuclear receptor subfamily 2 group F member 6)
- HNRNPA3 (heterogeneous nuclear ribonucleoprotein A3)
- AURKA (aurora kinase A)
- ANKRA2 (ankyrin repeat family A member 2)
- PPP6R1 (protein phosphatase 6 regulatory subunit 1)
- ATP6V0C (ATPase H+ transporting V0 subunit c)
- ZNF586 (zinc finger protein 586)
- MELK (maternal embryonic leucine zipper kinase)
- FN1 (fibronectin 1)
- NPHP4 (nephrocystin 4)
- TBC1D9 (TBC1 domain family member 9)
- AMDHD2 (amidohydrolase domain containing 2)
- ARHGAP35 (Rho GTPase activating protein 35)
- IGHM (immunoglobulin heavy constant mu)
- HSP90B1 (heat shock protein 90 beta family member 1)
- PTK2B (protein tyrosine kinase 2 beta)
- DICER1 (dicer 1, ribonuclease III)
- PRDX1 (peroxiredoxin 1)
- GM2A (ganglioside GM2 activator)
- CCND2 (cyclin D2)
- DPM2 (dolichyl-phosphate mannosyltransferase subunit 2, regulatory)
- PHKB (phosphorylase kinase regulatory subunit beta)
- APOE (apolipoprotein E)
- DYRK2 (dual specificity tyrosine phosphorylation regulated kinase 2)
- ID4 (inhibitor of DNA binding 4)
- TBC1D1 (TBC1 domain family member 1)
- JPT2 (Jupiter microtubule associated homolog 2)
- NPR2 (natriuretic peptide receptor 2)
- CACNA1I (calcium voltage-gated channel subunit alpha1 I)
- ITGB2 (integrin subunit beta 2)
- PLCE1 (phospholipase C epsilon 1)
- CALU (calumenin)
- EN1 (engrailed homeobox 1)
- HSPH1 (heat shock protein family H (Hsp110) member 1)
- TCP10L3 (t-complex 10 like 3 (pseudogene))
- ATP5MJ (ATP synthase membrane subunit j)
- APEH (acylaminoacyl-peptide hydrolase)
- CEP104 (centrosomal protein 104)
- NPTN (neuroplastin)
- SPAG7 (sperm associated antigen 7)
- C11orf71 (chromosome 11 open reading frame 71)
- ACO2 (aconitase 2)
- NOX4 (NADPH oxidase 4)
- HOXB8 (homeobox B8)
- ATP5F1D (ATP synthase F1 subunit delta)
- SIRT3 (sirtuin 3)
- DNAH6 (dynein axonemal heavy chain 6)
- LRPAP1 (LDL receptor related protein associated protein 1)
- PNLIPRP2 (pancreatic lipase related protein 2 (gene/pseudogene))
- CASP6 (caspase 6)
- H2BC4 (H2B clustered histone 4)

Down-regulated or lower (42):
- ARHGAP25 (Rho GTPase activating protein 25)
- DLEC1 (DLEC1 cilia and flagella associated protein)
- DLX5 (distal-less homeobox 5)
- LBR (lamin B receptor)
- NUP133 (nucleoporin 133)
- DBP (D-box binding PAR bZIP transcription factor)
- TMA16 (translation machinery associated 16 homolog)
- LSR (lipolysis stimulated lipoprotein receptor)
- AURKA (aurora kinase A)
- COPE (coat protein complex I subunit epsilon)
- TRIM2 (tripartite motif containing 2)
- ESRRA (estrogen related receptor alpha)
- DAAM2 (dishevelled associated activator of morphogenesis 2)
- FPR1 (formyl peptide receptor 1)
- CIB2 (calcium and integrin binding family member 2)
- HCRTR2 (hypocretin receptor 2)
- SCP2 (sterol carrier protein 2)
- OXCT1 (3-oxoacid CoA-transferase 1)
- CACNB1 (calcium voltage-gated channel auxiliary subunit beta 1)
- PIN1 (peptidylprolyl cis/trans isomerase, NIMA-interacting 1)
- GFI1B (growth factor independent 1B transcriptional repressor)
- ADGRB3 (adhesion G protein-coupled receptor B3)
- ASB4 (ankyrin repeat and SOCS box containing 4)
- MAN2B1 (mannosidase alpha class 2B member 1)
- COIL (coilin)
- STAT5B (signal transducer and activator of transcription 5B)
- MIF (macrophage migration inhibitory factor)
- ALOX15B (arachidonate 15-lipoxygenase type B)
- ADRB2 (adrenoceptor beta 2)
- MBNL1 (muscleblind like splicing regulator 1)
- EMC9 (ER membrane protein complex subunit 9)
- AGBL2 (AGBL carboxypeptidase 2)
- DUSP4 (dual specificity phosphatase 4)
- CYBB (cytochrome b-245 beta chain)
- HESX1 (HESX homeobox 1)
- IMPDH1 (inosine monophosphate dehydrogenase 1)
- DEGS1 (delta 4-desaturase, sphingolipid 1)
- ACSBG1 (acyl-CoA synthetase bubblegum family member 1)
- CCL19 (C-C motif chemokine ligand 19)
- CD55 (CD55 molecule (Cromer blood group))
- CENPM (centromere protein M)
- RXYLT1 (ribitol xylosyltransferase 1)
